Screen: Cell-essential genes in CAS-1
Species: Homo sapiens
Database: BioGRID ORCS
Description: Genes with a Scaled Bayesian Factor (BF) greater than 0 were identified as fitness genes (hits) for this cell line in this CRISPR screen. The modified BAGEL analysis computed gene-level BFs by the sgRNAs by averaging them instead of summing them. A 5% FDR threshold was used.
Cells: CAS-1 (Glioblastoma Cell Line)
Setup: Timecourse, 14 Days
Phenotype: cell proliferation
Library: Human CRISPR Library v.1.1 (CRISPRn, knockout, Cas9)
Format: Pool, negative selection
Genes scored: 17995
Analysis: BAGEL
Hit criterion: Score.1 (Bayes Factor) > 0.0
Study: Behan FM (2019), PMID 30971826

Hits (1116):
XAB2, WDR77, WDR33, VCP, UBTF, UBL5, TICRR, THOC2, SS18L2, SRSF3, SRP54, SPC25, SPC24, SNRPG, SNRPF, SNRPE, SNRPD3, SNRPD1, SNRPA1, SMU1, SF3B5, SF3B3, SF3B6, SF3A3, SF1,
SBDS, SARS1, RUVBL2, RRN3, RRM1, RPSA, RPS7, RPS3, RPS28, RPS23, RPS20, RPS19, RPS18, RPS15, RPS14, RPS12, RPL7, RPL5, RPL37A, RPL34, RPL32, RPL30, RPL23, RPL21, RPL18A,
RPL17, RPL15, RPL12, RPL11, RPL10A, RPA3, RPA1, RGPD6, RAN, RAD51, PUF60, PSMD11, PSMC3, PSMB3, PSMB2, PSMB1, PSMA6, PSMA3, PSMA2, PSMA1, PRPF38A, POLR3B, POLR3A, POLR2K, POLR2B,
POLR2A, POLD1, PLK1, PHGR1, PHF5A, PAFAH1B1, NUTF2, NSF, NPIPA5, SNU13, CIAO3, NAA50, MFAP1, LSM3, LSM2, LCE1E, KIF18A, KIF11, ISCU, IARS1, HSPA9, H2BC15, H2BC7, HAUS4, GPX4,
FERMT2, FAU, FAM86B1, EIF3B, EEF1A1, DHDDS, DENR, CSNK1A1, COPB2, CDK1, CDC7, CDC27, CDC16, CCT8, BIRC5, BCL2L2-PABPN1, BANF1, AURKB, ANAPC10, ACTL6A, PSMC4, PSMB4, CCNK, RPS15A, EIF1AX,
PSMA5, TUBG1, POLR2C, EIF3A, NAA38, ANAPC1, IMP3, RPS11, TOP2A, RPL27A, AQR, PHB2, RPS8, RPS21, RPL13, RTF2, CKAP5, RHEB, TRAPPC3, SRSF2, NHLRC2, EIF4A3, RPL6, MAD2L1, PSMC2,
MED14, RCC1, RPL3, RPA2, KAT8, WEE1, TUBGCP4, QARS1, EPRS1, COPB1, CCT3, ESPL1, TSR2, PPP1R12A, ERH, HINFP, VPS28, CSE1L, CLP1, LSM5, ABCE1, UBR4, PRPF19, IGBP1, UBA52,
RPL8, RPS16, YARS1, SRSF7, MED6, DTL, NUF2, CDC45, CCND1, CHMP4B, PSMB6, PRELID1, PHB1, MARS1, PSMD12, RIOK1, RPS27A, RPL36, RPL24, RPL31, RPL26, ACTR1A, SEC61A1, SRP19, EFTUD2,
GTPBP4, SUPT16H, RPS4X, U2AF1, HNRNPL, KNL1, CHMP2A, TCP1, POLR2F, LSM7, TARDBP, PRMT5, CDT1, HARS1, RPL19, DDX56, GSPT1, VARS1, POLR2G, HAUS3, POLR1F, SRSF1, PSMB5, RPL7A, SF3B2,
RBM39, NARS1, EIF3I, PKMYT1, RPS5, EEF2, DARS1, ACTR10, UPF2, GINS1, USP5, TONSL, HAUS6, CWC22, ALG1L1P, MCM2, RBM17, DDX47, INTS11, AARS1, PRPF31, NIFK, RPS25, MED31, NSL1,
PSMD6, H2BC3, SNW1, PSMC6, ARFRP1, CCT6A, RRM2, PCBP1, RBMX, DAD1, CHEK1, RAC1, ECD, LSM4, EIF3CL, RPS24, GPN1, ALDOA, NUP160, GINS2, WDHD1, HAUS1, RSL1D1, KARS1, EIF3F,
CHAF1B, INTS9, LARS1, TBC1D3F, KIN, POLA2, TMED10, EIF2B4, BUD31, ATP6V1B2, ATP6V0C, PCNA, INTS2, ATP6V0D1, DNM2, COPS5, COPA, PSMD13, ARCN1, PRPF4, PRPF8, ZNHIT2, CTDP1, TOPBP1, PSMA7,
ORC6, MCM7, NEDD1, SNRNP200, CTCF, SGO1, EIF2S3, EIF4E, NCBP2, SF3B4, DONSON, NUBP1, TXNL4A, DYNC1I2, BUD23, PRIM1, NUDT21, ATP6V1A, PRPF38B, RPAP1, KCMF1, TUT1, NDUFC2-KCTD14, ATP6V1E1, TARS1,
SART3, HNRNPK, PKN2, CCNA2, DHX15, ACIN1, PSMB7, H2AC14, KANSL2, PSMD3, SDE2, WDR43, U2SURP, PREB, PMPCB, CLSPN, EIF2B2, DHX37, NAPA, INTS4, SAP30BP, DHX9, PGGT1B, GTF2B, RPL18,
RAD17, PPP1CB, ETF1, OGT, NUP93, POLR2L, MAK16, RANGAP1, NUP88, HCFC1, SSU72, POLR2D, SMC1A, PSMD4, PSMD14, ANAPC4, CDC123, CARS1, FARSA, EFL1, DDX54, GINS4, RABGGTB, SON, SF3A1,
RPS9, RBM22, CDC20, USPL1, YJU2, NOP58, SKP1, VPS25, PPIL2, HAUS2, TUBGCP6, RBBP5, MASTL, SCFD1, SACM1L, SYS1, MED11, ZBTB35, HAUS5, POLR1B, WDR1, RPL14, ARHGAP11A, TMA7, SMC4,
KRTAP5-10, NRF1, GTF2E2, PSMD7, WDR75, INTS6, SPCS3, PDCD7, PCF11, RPS13, CRNKL1, COPZ1, USP39, SPOUT1, EIF2S1, U2AF2, RUVBL1, SNRPD2, BRF2, SF3A2, MYC, POLD3, TAF1B, FCF1, HSPA8,
H2AC17, ISY1, FBXO5, SEC61G, GPN2, YKT6, H2BC9, PTK2, ANKLE2, UFC1, DDX6, ATR, POLR2E, TOP1, INCENP, EIF2B5, TUBA1B, RPL38, MCM6, POLR1C, GARS1, CDC5L, MZT1, RPL4, POLE2,
EIF3C, CDC73, RFC5, GPKOW, EIF2B3, PPP1R7, MTOR, MYH9, ATP6V1C1, MTBP, PNN, SNRNP27, EIF5, LUC7L3, EIF1AD, WDR70, GRPEL1, SENP6, POLA1, POMP, RPL22, RPL13A, CSTF3, NEDD8, SLU7,
DDX10, DMAP1, ALG11, INTS12, TUBGCP3, TFIP11, NRDE2, DHX16, RPL23A, UBA1, PPP1R8, CPSF3, TUBB, ACTR2, TUBGCP5, DPH3, SUPT5H, CENPC, UBE2C, EIF3D, H2BC4, FARSB, RPL7L1, XRCC5, NCAPD2,
PSMA4, LCE2A, TTK, DDX59, DYNC1H1, TUBA1C, CCT7, DDB1, IK, CDK11A, MED20, POTEI, RPL27, COPS2, TXN, TIMM9, PSMC1, INTS8, PPP1R11, HNRNPH1, VIRMA, RPLP2, RBBP6, TRMT112, NUP155,
SLC9B1, DNAJC17, PGAM4, HAUS7, RARS1, SNRPB, ELAC2, AAMP, LTO1, SNAPC1, GNL3L, SPDL1, RNF113A, HTATSF1, RINT1, UBE2I, MEPCE, TPT1, TRAPPC11, GNL3, RPLP1, SNUPN, PPWD1, DYNLRB1, NAT10,
MDN1, LSM6, CENPW, RPS6, SNAPC4, LCE1A, ZNG1C, SAP18, BCAS2, ZBTB11, TIMELESS, GGPS1, CDK9, CRKL, TRIM49D1, H2AC16, RPS2, ELOC, TRAPPC8, IPO13, PPP2R1A, TSG101, PSMD1, MED4, DDX18,
RPL36A, PAM16, POLR3F, EXOSC6, POLR2H, RIOK2, MTREX, NPAT, HNRNPC, SSRP1, TOMM22, SNRNP70, CENATAC, ELOB, SNRNP25, KPNB1, MED17, SIN3A, CUL3, GABPA, EXOSC3, NUS1, CHAF1A, RBX1, NSA2,
PSMD2, OSBP, FIP1L1, SRF, NOP16, TXNL4B, DNAJC9, GBF1, KIF23, BYSL, ANAPC5, CPSF4, KANSL3, 729574, PFDN2, FBXW11, NCAPH, RACK1, EIF2S2, POLE, SNRNP35, BUB3, FNTA, PMPCA, POLD2,
CDCA5, PPP3CB, CDC42, KRR1, POLR2I, NDC80, COPS6, KRTAP9-4, EIF3E, AKIRIN2, COPS8, RPF2, GINS3, UBB, PDCD11, PISD, PRC1, WDR3, RFC4, ALYREF, MED22, NKAP, ISG20L2, UBA2, AK6,
KRTAP5-11, MIS12, SRP9, ZPR1, CNOT3, UFD1, PES1, CCT4, PNO1, RTF1, NOL10, DCTN4, RRP1, GABPB1, PTPN11, DROSHA, RPL35, MCM10, FSAF1, INTS7, RNGTT, THAP1, TIPIN, PPIL4, SMC2,
PCBP2, UTP11, RRP12, PWP2, TANGO6, GOLGA6A, UTP6, USP10, NOP2, RPAIN, DHX38, HSPE1, INTS1, DHX8, TRAPPC2, MPHOSPH10, SYMPK, UTP25, KRTAP4-11, WTAP, CDC25B, PSMG4, H3C13, FKBP1A, GRB2,
BUB1B, PAXBP1, MOB4, DUT, CCT5, CIAPIN1, EIF3J, POP1, UTP20, EXOC5, ARPC4, TOP3A, H3C14, ING3, RFC1, ARIH1, NPLOC4, YBX1, MAD2L2, CYFIP1, RAMAC, TPR, NAA10, MAX, DIMT1,
DHX36, TUBGCP2, FAM50A, RBM8A, H2AC15, TERF1, SEM1, PDPK1, MED28, MCM5, HEATR1, CLTC, TTC27, SRCAP, COX19, GPS1, PSMG3, ERCC3, TUBG2, ANAPC2, WARS1, CIAO2B, SKA2, TBL3, MCM4,
RPLP0, DHFR2, ZBTB17, HDAC3, CLNS1A, VCL, TRAPPC1, TRAPPC13, KRTAP4-2, SDAD1, NVL, CACTIN, NFS1, DSN1, REV3L, NUP214, NOL6, POLR3E, XRCC6, CDC40, PDCD2, YAE1, BRF1, EIF3M, PFN1,
ACTB, MCM3, RRP15, PRPF18, TAF1A, SFPQ, CTR9, UQCRH, LTV1, SHOC2, RPL35A, SART1, USP37, CDC6, POLR1H, CCT2, INTS3, DCTN5, PABPN1, NUP85, RCL1, SRPRA, MCM3AP, POTEM, PLA2G10,
DDX21, SSX4, CHMP6, UTP15, ZNF705G, RAD21, SRRM1, KIF18B, CPSF6, PRPF6, BRIX1, UGT1A5, RAD1, RBM25, NCAPG, MMS22L, AATF, VCX2, RACGAP1, DDX11, PLRG1, MT1E, MED7, PRPF40A, ILF2,
RPS10, COPS4, CHD4, TSR1, KRTAP5-6, CHERP, URI1, NUDT4, EIF5A, ZCCHC9, RBM14, KRTAP5-7, BANP, ZNG1A, RBMX2, CFAP298, COG3, DCTN6, SKA1, RNPC3, PRMT1, THOC3, RASA4, FDX2, RPTOR,
CDC23, CRCP, TBP, DNAJA3, UTP4, POP7, CENPK, RNPS1, LCE2C, ETFRF1, UBAP1, KLF16, LCE1F, SRRT, CENPE, SUPT6H, CCNL1, GOSR2, KRTAP9-2, DCTN2, RPP38, MIX23, DBR1, ANAPC11, NOL8,
RPAP2, PPP2R3C, CENPI, OSGEP, LAMTOR3, ECT2, UBC, TRRAP, ESS2, GOLT1B, DDX46, ATRIP, FNBP4, RRP7A, GTF2A2, PMF1-BGLAP, NUP54, CSNK2B, GGTLC1, NOP56, TNPO3, WDR12, TM2D2, KRAS, NACA,
TAF6, LYRM4, THAP5, SCAF1, WDR5, TOMM40, SCG5, KIFBP, ATP6V1D, SETD1A, ZNF431, VPS52, LIN52, LPAR1, SMARCE1, NCOR1, ARL2, RGS13, NHP2, SNAPC3, BUB1, ABCB7, EXOC3, CPSF2, SEC13,
CCDC38, YY1, EXOSC7, COX17, POM121C, SKIC8, DGCR8, UFM1, FEN1, SUGT1, ZNF335, MAGED4B, DKC1, H2AJ, POLR3H, NCKAP1, EEF1G, PAK1IP1, IFNA5, ISCA2, NDUFB3, MED10, ARF4, TRAPPC5, RMP64,
ANKRD11, NPM1, DDX20, WBP11, TAF1, IPO7, MARS2, YPEL5, CIMIP1, MCRS1, RPS29, POLR3K, CFAP47, BTF3, BCAP29, ANKMY2, LIN9, GLMN, NOP14, ORC1, SHC3, POP4, EIF3L, ZNF207, PSMD8,
PSMC5, RANBP1, PTMS, ALG2, SRBD1, UTP14A, KAT7, BTAF1, RPP25L, NGDN, FAM91A1, SUDS3, INTS5, VPS13D, NOLC1, TADA2A, MIS18BP1, RPF1, SETD5, ELP1, BET1, NUP133, WDR36, NRBP1, KRTAP5-1,
LEMD3, PNISR, H2AC6, CT83, NAA15, MRPS10, JMJD6, TAF1C, KRT8, CEBPZ, ATP5MGL, BTBD7, UPF1, BACC1, MATR3, TAF10, CARM1, DDOST, CENPM, SNRPB2, NUMA1, EBNA1BP2, MYL12A, HSPA5, DDX41,
TTC1, BMS1, NDUFB9, MORN2, PAF1, COX20, NELFA, PTPN23, TCEAL9, ENY2, UBE2H, PPP4R2, PDAP1, COPS3, WDR82, NHLRC3, CCDC59, SLC39A7, SFR1, CPSF1, SPANXA2, RRAGA, EXOSC4, RPRD1B, SEC14L2,
DUXA, ZMAT2, ZNF593, HYPK, PCID2, CTNNBL1, HAUS8, SRP68, CDK7, NOP10, RHOQ, UBE2V1, IPO9, SBNO1, POLR1A, TPRKB, ARHGAP11B, HMGN2, DDX24, EEF1B2, NBAS, CAPZB, GTF2IRD2B, MRPS5, AFG2B,
PNMA6A, STX18, SPANXN2, NOC3L, COPE, PRP4K, UQCRFS1, IFNA4, MCTS1, DAZL, POT1, ESCO2, TACC3, VRK1, CDCA8, CIAO1, FAM32A, CCL7, HNRNPM, GTF3C2, RPP40, RNF168, PPA1, TP53RK, XRCC4,
MIXL1, MPRIP, ATP6V1G1, BOP1, DSCR4, ZNF559, MAGED4, TGS1, TSLIG1, EXOC8, LARP6, CNR1, MRTO4, ARHGEF33, EIF6, CCDC107
